Organism: Homo sapiens
Source: Harmonizome dataset Carcinogenome Chemical Perturbation Carcinogenicity Signatures
Set type: small molecule perturbation
Association: gene-small molecule perturbation associations by differential expression of gene following small molecule perturbation
Measurement: gene expression by L1000 assay

Increased expression (49):
NANOS3, AGL, SNAP25, CEBPA, CNRIP1, PACSIN3, E2F2, ACAA1, IGHMBP2, PPP1R13B, EDEM1, LHX5, ATXN7L1, WDR18, TIMM17B, PRDM8, SLC26A1, HCRT, VCX3A, IGLL1, GRIA4, EVC, NDUFS7, NID2, CYP2R1,
NKX2-8, ICAM2, KCNC3, ZFPM1, FOXD2, TRAPPC6A, POLL, LGSN, NAP1L2, UPK3A, ABCB8, GCAT, BRF1, CACNG2, VAX2, SHH, TRIM11, ABCC4, CADM4, GRTP1, LFNG, ABHD14A, MMP15, CDH20

Decreased expression (19):
S100A8, SLC7A5, YME1L1, CD44, COPS7A, ARPP19, DNAJA3, SNX7, TOMM70, MSN, MAPK6, WAC, HMBOX1, ABI1, AMZ2, YAP1, DFFA, TLCD3A, LOC128031832

Set: CRCGN017_MCF10A.WT.HP_24H:G24
4-(methylnitrosamino)-1-(3-pyri?dyl)-1-butanol 10.9 um perturbation at 24 h in MCF10A.WT.HP (Carcinogenome)
